# BRD-K44100512_KIN001-043_SKBR3_24_h_3.33_um

Organism: Homo sapiens
Source: Harmonizome dataset LINCS L1000 CMAP Signatures of Differentially Expressed Genes for Small Molecules
Set type: small molecule perturbation
Association: gene-small molecule associations by differential expression of gene following small molecule perturbation
Measurement: gene expression by L1000 assay

Increased expression (66):
- 1060P11.3
- ABCB6 (ATP binding cassette subfamily B member 6 (LAN blood group))
- ABCC3 (ATP binding cassette subfamily C member 3)
- AGT (angiotensinogen)
- AKR1B10 (aldo-keto reductase family 1 member B10)
- AKR1C1 (aldo-keto reductase family 1 member C1)
- AKR1C2 (aldo-keto reductase family 1 member C2)
- AKR1C3 (aldo-keto reductase family 1 member C3)
- ALDOC (aldolase, fructose-bisphosphate C)
- ASNS (asparagine synthetase (glutamine-hydrolyzing))
- BHLHE40 (basic helix-loop-helix family member e40)
- BRCA1 (BRCA1 DNA repair associated)
- BST2 (bone marrow stromal cell antigen 2)
- CBS (cystathionine beta-synthase)
- CDC25B (cell division cycle 25B)
- CDH3 (cadherin 3)
- CDK6 (cyclin dependent kinase 6)
- CDKN2A (cyclin dependent kinase inhibitor 2A)
- CFI (complement factor I)
- CTH (cystathionine gamma-lyase)
- CYTIP (cytohesin 1 interacting protein)
- DDIT4 (DNA damage inducible transcript 4)
- EIF2S3 (eukaryotic translation initiation factor 2 subunit gamma)
- EPHX1 (epoxide hydrolase 1)
- EREG (epiregulin)
- EVI2B (ecotropic viral integration site 2B)
- FADS1 (fatty acid desaturase 1)
- FAH (fumarylacetoacetate hydrolase)
- GRIA2 (glutamate ionotropic receptor AMPA type subunit 2)
- HMOX1 (heme oxygenase 1)
- IFITM1 (interferon induced transmembrane protein 1)
- IFRD1 (interferon related developmental regulator 1)
- ITPR3 (inositol 1,4,5-trisphosphate receptor type 3)
- LARP1 (La ribonucleoprotein 1, translational regulator)
- LTF (lactotransferrin)
- MET (MET proto-oncogene, receptor tyrosine kinase)
- MID1IP1 (MID1 interacting protein 1)
- MMP3 (matrix metallopeptidase 3)
- NAMPT (nicotinamide phosphoribosyltransferase)
- NKX2-1 (NK2 homeobox 1)
- NPR3 (natriuretic peptide receptor 3)
- NQO1 (NAD(P)H quinone dehydrogenase 1)
- NTRK2 (neurotrophic receptor tyrosine kinase 2)
- PAX6 (paired box 6)
- PCDH9 (protocadherin 9)
- PDE4A (phosphodiesterase 4A)
- PDGFC (platelet derived growth factor C)
- PDIA5 (protein disulfide isomerase family A member 5)
- PHGDH (phosphoglycerate dehydrogenase)
- PPIF (peptidylprolyl isomerase F)
- PRDX2 (peroxiredoxin 2)
- PSAT1 (phosphoserine aminotransferase 1)
- RHOBTB3 (Rho related BTB domain containing 3)
- SCD (stearoyl-CoA desaturase)
- SERPINA1 (serpin family A member 1)
- SHMT2 (serine hydroxymethyltransferase 2)
- SLC39A4 (solute carrier family 39 member 4)
- SLC39A8 (solute carrier family 39 member 8)
- SLC3A2 (solute carrier family 3 member 2)
- SLC7A11 (solute carrier family 7 member 11)
- STC2 (stanniocalcin 2)
- TIPARP (TCDD inducible poly(ADP-ribose) polymerase)
- TRIM16 (tripartite motif containing 16)
- TSKU (tsukushi, small leucine rich proteoglycan)
- VAV3 (vav guanine nucleotide exchange factor 3)
- XPOT (exportin for tRNA)

Decreased expression (94):
- BCAS1 (brain enriched myelin associated protein 1)
- NBEA (neurobeachin)
- PBX1 (PBX homeobox 1)
- GARRE1 (granule associated Rac and RHOG effector 1)
- OAT (ornithine aminotransferase)
- TM4SF4 (transmembrane 4 L six family member 4)
- CAMK2N1 (calcium/calmodulin dependent protein kinase II inhibitor 1)
- TUBA1A (tubulin alpha 1a)
- CEACAM6 (CEA cell adhesion molecule 6)
- H2AZ2 (H2A.Z variant histone 2)
- TPM1 (tropomyosin 1)
- MMP9 (matrix metallopeptidase 9)
- SERPINE1 (serpin family E member 1)
- SLC38A2 (solute carrier family 38 member 2)
- RSRP1 (arginine and serine rich protein 1)
- XBP1 (X-box binding protein 1)
- RGS5 (regulator of G protein signaling 5)
- S100A6 (S100 calcium binding protein A6)
- KRT5 (keratin 5)
- ERBB3 (erb-b2 receptor tyrosine kinase 3)
- PLN (phospholamban)
- ARHGAP29 (Rho GTPase activating protein 29)
- TMSB15B (thymosin beta 15B)
- HSPB1 (heat shock protein family B (small) member 1)
- ILK (integrin linked kinase)
- CCL5 (C-C motif chemokine ligand 5)
- AZGP1 (alpha-2-glycoprotein 1, zinc-binding)
- RAB31 (RAB31, member RAS oncogene family)
- MT1X (metallothionein 1X)
- ACTG2 (actin gamma 2, smooth muscle)
- CD9 (CD9 molecule)
- FDFT1 (farnesyl-diphosphate farnesyltransferase 1)
- FXYD3 (FXYD domain containing ion transport regulator 3)
- CEP15 (centrosomal protein 15)
- PSMD10 (proteasome 26S subunit, non-ATPase 10)
- KRT6B (keratin 6B)
- S100A10 (S100 calcium binding protein A10)
- TPM2 (tropomyosin 2)
- ATP2A3 (ATPase sarcoplasmic/endoplasmic reticulum Ca2+ transporting 3)
- CXCL9 (C-X-C motif chemokine ligand 9)
- MYH11 (myosin heavy chain 11)
- CANT1 (calcium activated nucleotidase 1)
- WDTC1 (WD and tetratricopeptide repeats 1)
- FGF13 (fibroblast growth factor 13)
- SPDEF (SAM pointed domain containing ETS transcription factor)
- CNN1 (calponin 1)
- CSRP1 (cysteine and glycine rich protein 1)
- CMAHP (cytidine monophospho-N-acetylneuraminic acid hydroxylase, pseudogene)
- KRT14 (keratin 14)
- S100A4 (S100 calcium binding protein A4)
- CAPN2 (calpain 2)
- TMEM50A (transmembrane protein 50A)
- IGL (immunoglobulin lambda locus)
- TSC22D3 (TSC22 domain family member 3)
- SCGB2A2 (secretoglobin family 2A member 2)
- TMSB15A (thymosin beta 15A)
- PIK3IP1 (phosphoinositide-3-kinase interacting protein 1)
- PDCD4 (programmed cell death 4)
- BCL6 (BCL6 transcription repressor)
- TRPM4 (transient receptor potential cation channel subfamily M member 4)
- RGS4 (regulator of G protein signaling 4)
- ARL6IP5 (ARF like GTPase 6 interacting protein 5)
- CAB39 (calcium binding protein 39)
- TWF1 (twinfilin actin binding protein 1)
- SMARCA1 (SNF2 related chromatin remodeling ATPase 1)
- EPAS1 (endothelial PAS domain protein 1)
- STX7 (syntaxin 7)
- MAFF (MAF bZIP transcription factor F)
- CD24 (CD24 molecule)
- ST6GAL1 (ST6 beta-galactoside alpha-2,6-sialyltransferase 1)
- MTUS1 (microtubule associated scaffold protein 1)
- PEG10 (paternally expressed 10)
- PGAP3 (post-GPI attachment to proteins phospholipase 3)
- KLHDC2 (kelch domain containing 2)
- RALB (RAS like proto-oncogene B)
- GABRP (gamma-aminobutyric acid type A receptor subunit pi)
- BAMBI (BMP and activin membrane bound inhibitor)
- CCNG2 (cyclin G2)
- GAS1 (growth arrest specific 1)
- RAB11A (RAB11A, member RAS oncogene family)
- EFHD1 (EF-hand domain family member D1)
- CAST (calpastatin)
- CRABP2 (cellular retinoic acid binding protein 2)
- TRIM2 (tripartite motif containing 2)
- HERPUD1 (homocysteine inducible ER protein with ubiquitin like domain 1)
- SELENOW (selenoprotein W)
- GRB7 (growth factor receptor bound protein 7)
- ALDH7A1 (aldehyde dehydrogenase 7 family member A1)
- DES (desmin)
- MARCKS (myristoylated alanine rich protein kinase C substrate)
- FN1 (fibronectin 1)
- TGFB3 (transforming growth factor beta 3)
- GSN (gelsolin)
- EFNA1 (ephrin A1)
